Gene list: CPC019 MCF7 24H-BRD-K98834634-10.0
Species: Homo sapiens
Database: Enrichr library LINCS L1000 Chem Pert
Set type: genes differentially expressed after treatment with a drug or compound
Resource: https://clue.io/

Up-regulated or higher (90):
- DYNC1LI2 (dynein cytoplasmic 1 light intermediate chain 2)
- PMM2 (phosphomannomutase 2)
- PECR (peroxisomal trans-2-enoyl-CoA reductase)
- GNAT1 (G protein subunit alpha transducin 1)
- GHR (growth hormone receptor)
- ABI2 (abl interactor 2)
- DBP (D-box binding PAR bZIP transcription factor)
- INVS (inversin)
- IDUA (alpha-L-iduronidase)
- GTF2H2B (general transcription factor IIH subunit 2B (pseudogene))
- AKIRIN2-AS1
- C2CD5 (C2 calcium dependent domain containing 5)
- CDC20 (cell division cycle 20)
- CBLL1 (Cbl proto-oncogene like 1)
- MTMR7 (myotubularin related protein 7)
- CCDC144A (coiled-coil domain containing 144A)
- DCAF11 (DDB1 and CUL4 associated factor 11)
- ATP6V0A1 (ATPase H+ transporting V0 subunit a1)
- ATP6V0E1 (ATPase H+ transporting V0 subunit e1)
- ADA (adenosine deaminase)
- ADH5 (alcohol dehydrogenase 5 (class III), chi polypeptide)
- PRKCI (protein kinase C iota)
- CLEC11A (C-type lectin domain containing 11A)
- DTX2 (deltex E3 ubiquitin ligase 2)
- DPM2 (dolichyl-phosphate mannosyltransferase subunit 2, regulatory)
- AK2 (adenylate kinase 2)
- FBXL12 (F-box and leucine rich repeat protein 12)
- RASGRF1 (Ras protein specific guanine nucleotide releasing factor 1)
- KDM4C (lysine demethylase 4C)
- FIS1 (fission, mitochondrial 1)
- DICER1 (dicer 1, ribonuclease III)
- ANGEL2 (angel homolog 2)
- ADCYAP1 (adenylate cyclase activating polypeptide 1)
- PTK2B (protein tyrosine kinase 2 beta)
- IL1R2 (interleukin 1 receptor type 2)
- DPT (dermatopontin)
- SNX3 (sorting nexin 3)
- BTNL2 (butyrophilin like 2)
- APOE (apolipoprotein E)
- GART (phosphoribosylglycinamide formyltransferase, phosphoribosylglycinamide synthetase, phosphoribosylaminoimidazole synthetase)
- AGRN (agrin)
- ALPG (alkaline phosphatase, germ cell)
- SPICE1 (spindle and centriole associated protein 1)
- TM4SF1 (transmembrane 4 L six family member 1)
- GTPBP8 (GTP binding protein 8)
- CARD10 (caspase recruitment domain family member 10)
- CYP1A2 (cytochrome P450 family 1 subfamily A member 2)
- EPN2 (epsin 2)
- CCL17 (C-C motif chemokine ligand 17)
- ZNF821 (zinc finger protein 821)
- CD164 (CD164 molecule)
- UGT8 (UDP glycosyltransferase 8)
- ACHE (acetylcholinesterase (Yt blood group))
- NOP14-AS1 (NOP14 antisense RNA 1)
- H2BC21 (H2B clustered histone 21)
- USP14 (ubiquitin specific peptidase 14)
- CLN5 (CLN5 lysosomal BMP synthase)
- ALG12 (ALG12 alpha-1,6-mannosyltransferase)
- CCNA2 (cyclin A2)
- MARS1 (methionyl-tRNA synthetase 1)
- DNAH3 (dynein axonemal heavy chain 3)
- MAGOHB (mago homolog B, exon junction complex subunit)
- MISP (mitotic spindle positioning)
- AKT3 (AKT serine/threonine kinase 3)
- EIF3A (eukaryotic translation initiation factor 3 subunit A)
- IL16 (interleukin 16)
- FOXG1 (forkhead box G1)
- CFH (complement factor H)
- RNF34 (ring finger protein 34)
- ECHDC2 (enoyl-CoA hydratase domain containing 2)
- SNX6 (sorting nexin 6)
- IL22RA1 (interleukin 22 receptor subunit alpha 1)
- CNDP2 (carnosine dipeptidase 2)
- FBXO24 (F-box protein 24)
- CHRNA2 (cholinergic receptor nicotinic alpha 2 subunit)
- FERMT2 (FERM domain containing kindlin 2)
- ANK2 (ankyrin 2)
- HUS1 (HUS1 checkpoint clamp component)
- TAPBPL (TAP binding protein like)
- CHN2 (chimerin 2)
- GAPDH (glyceraldehyde-3-phosphate dehydrogenase)
- DUSP22 (dual specificity phosphatase 22)
- TATDN2 (TatD DNase domain containing 2)
- ETF1 (eukaryotic translation termination factor 1)
- CACYBP (calcyclin binding protein)
- IL17RC (interleukin 17 receptor C)
- CEBPD (CCAAT enhancer binding protein delta)
- DEFB1 (defensin beta 1)
- CAPRIN1 (cell cycle associated protein 1)
- ZNF132 (zinc finger protein 132)

Down-regulated or lower (42):
- IL1B (interleukin 1 beta)
- BRF2 (BRF2 general transcription factor IIIB subunit)
- DAXX (death domain associated protein)
- CCDC33 (coiled-coil domain containing 33)
- ADGRE3 (adhesion G protein-coupled receptor E3)
- SATB1 (SATB homeobox 1)
- ALAD (aminolevulinate dehydratase)
- ANKHD1 (ankyrin repeat and KH domain containing 1)
- JMJD6 (jumonji domain containing 6, arginine demethylase and lysine hydroxylase)
- PTPRK (protein tyrosine phosphatase receptor type K)
- ANXA5 (annexin A5)
- CCNC (cyclin C)
- PAFAH1B3 (platelet activating factor acetylhydrolase 1b catalytic subunit 3)
- RPS6 (ribosomal protein S6)
- GUCY1A2 (guanylate cyclase 1 soluble subunit alpha 2)
- GIP (gastric inhibitory polypeptide)
- TGFBR2 (transforming growth factor beta receptor 2)
- ATP2B2 (ATPase plasma membrane Ca2+ transporting 2)
- STAT5B (signal transducer and activator of transcription 5B)
- MRPL19 (mitochondrial ribosomal protein L19)
- FOLH1 (folate hydrolase 1)
- DUSP4 (dual specificity phosphatase 4)
- ADAM3A (ADAM metallopeptidase domain 3A (pseudogene))
- ATP6V1D (ATPase H+ transporting V1 subunit D)
- CHI3L1 (chitinase 3 like 1)
- GFI1B (growth factor independent 1B transcriptional repressor)
- FXYD3 (FXYD domain containing ion transport regulator 3)
- BAD (BCL2 associated agonist of cell death)
- ADAM5 (ADAM metallopeptidase domain 5 (pseudogene))
- FERMT2 (FERM domain containing kindlin 2)
- EIF4EBP1 (eukaryotic translation initiation factor 4E binding protein 1)
- CDH18 (cadherin 18)
- EED (embryonic ectoderm development)
- TOR1A (torsin family 1 member A)
- CNOT4 (CCR4-NOT transcription complex subunit 4)
- MBD3 (methyl-CpG binding domain protein 3)
- BACH1 (BTB domain and CNC homolog 1)
- CTTN (cortactin)
- FKBP4 (FKBP prolyl isomerase 4)
- ATG2B (autophagy related 2B)
- H2AC6 (H2A clustered histone 6)
- TIMM17B (translocase of inner mitochondrial membrane 17B)
